diclofenamide
Homo sapiens, DSigDB

Evidence: expression signature from Connectivity Map microarrays

Down in MCF7 cells (7):
NPIPB3, CFDP1, NPIPB4, TRMT2B, NPIPB11, NPIPB5, LOC613037

Down in PC3 cells (2):
EEF1D, RPL14

Up in PC3 cells (7):
- RDX (radixin)
- YWHAE (tyrosine 3-monooxygenase/tryptophan 5-monooxygenase activation protein epsilon)
- TMED2 (transmembrane p24 trafficking protein 2)
- CANX (calnexin)
- NOTCH2 (notch receptor 2)
- LIMD1 (LIM domain containing 1)
- ATM (ATM serine/threonine kinase)
